Gene list: Choroid Plexus Chp P60 GSE138970 1
Species: Mus musculus
Database: Enrichr library RNAseq Automatic GEO Signatures Mouse
Study: GSE138970
Set type: genes differentially expressed between conditions of a GEO RNA-seq study

Up-regulated or higher (250):
A2m Abat Abca1 Abca2 Abca4 Abcc4 Abhd2 Acacb Ace Acot11 Adh6-ps1 Ahcyl2 AIM1 Akt2 Alkbh5 Amotl1 Antxr1 Aox1 Aplp2 App Arhgap35 Arhgef12 Arsb Atp11a Atp11c
Atp13a3 Atp1a1 Atp1a2 Atp1b1 Atp1b3 Atp2a2 Atp2b2 Atp2b3 Atp2c1 Atp6v0a1 Atp6v0a2 Atp6v1a B4galt6 Bltp2 Ca12 Cab39l Cachd1 Cadm2 Calr Camsap2 Canx Ccnd2 Ccpg1 Cd63 Cd81
Cd9 Cd99l2 Cdc50a Cds2 Chd3 Chdh Chst11 Ckb Cldn2 Clmn Clock Clptm1 Clstn1 Cntn1 Col8a1 Ctsd Cul4b Cyld Ddx3y Dhcr24 Diaph1 Dnajc3 Drc7 Edn3 Efcab14
Egfr Eif2b5 Elovl7 Emc1 Enpp2 Entrep1 Ephx1 Etnk1 F5 Fads1 Fam107a Flrt2 Furin Fzd4 Gaa Gas6 Gas7 Ghitm Gm10232 Gm15459 Gm21973 Gm2a Gns Golm2 Gpc4
Gramd1b Grina Grm8 Heg1 Hk1 Hsp90aa1 Hsp90b1 Hspa5 Hyou1 Ids Igf2 Igf2r Il6st Inf2 Irak1 Itga3 Itga7 Itgb8 Itm2b Itm2c Itpkb Itpr1 Itprid2 Kcnh1 Kcnj13
Kcnk1 Kidins220 Kif1c Kl Klf9 Lamp1 Laptm4a Lars2 Lpgat1 Lrp1 Lrp6 Lrrk2 Lynx1 Man1a Man2a2 Maob Map3k5 Mapk4 Mapk9 Marf1 Mfge8 Mfrp Mllt6 Mmp15 Psap
Myo5c Ncstn Nefh Nfasc Nfe2l1 Nfix Npr3 Nptn Nsg2 Ntrk2 Nwd1 Ogdh P3h2 Pcnx1 Pcolce Pcolce2 Pdia3 Pdzd2 Pgrmc1 Phactr2 Piezo1 Plekhb2 Plin4 Plppr4 Plxnb2
Ppp1r1b Ppp2r2c Prelp Prkcq Prlr Cap1 Tns1 Reep5 Rnf152 Rpl10a-ps1 Rtn3 Scarb2 Scd1 Scd2 Sdha Sec63 Sel1l Serinc1 Sh3bgrl Sh3d19 Slc12a2 Slc12a4 Slc13a4 Slc16a6 Slc20a2
Slc22a17 Slc23a2 Slc24a4 Slc29a4 Slc2a12 Slc38a1 Slc38a3 Slc4a10 Slc4a2 Slc4a5 Slc5a3 Slc5a5 Slc6a17 Slco1c1 Smg7 Sod3 Sostdc1 Sowahc Sqstm1 Srebf2 Steap2 Strip2 Supt6 Tbc1d9 Tcn2
Tecr Tex2 Tgfb2 Tgfbr2 Tgfbr3 Tgoln1 Timp2 Timp3 Tmem245 Tmem47 Tmem59 Tmem72 Tmx4 Trak2 Trp53inp2 Trpv4 Tspan33 Tulp4 Uhmk1 Usp2 Whrn Wipf3 Zbtb20 Zbtb38 Zfp106

Down-regulated or lower (250):
1700012B09Rik Actb Actr3 Adgre5 Adrm1b AI429214 Aif1l Ak7 Akap14 Akap5 Akap6 Ankrd66 Anxa2 Aspm Asxl3 Atp5pd Basp1 Bax Bcl11b Bend5 Bex1 Bex2 Bex4 Bmerb1 Brwd3
Cacna1g Cadps2 Calm2 Calm3 Calml4 Caps2 Casz1 Ccdc14 Ccdc177 Ccdc180 Ccdc40 Ccdc77 Ccdc81 Cdh26 Cdkl3 Cfap100 Cfap126 Cfap144 Cfap299 Cimap1b Cited2 Ckap2l Cmip Cntn4 Col11a1
Col2a1 Col9a2 Commd5 Crabp2 Crocc2 Cpn1 Cyria Dcdc2b Dclk1 Ddah1 Defb11 Deup1 Cit Dhx35 Dnah5 Dnmt3a Dsp Dtx4 Dynlt1f Dynlt5 Dysf Eef1a1 Enkur Epb41l4a Exosc8
Eya1 Fam216b Fam243 Fancd2 Fgf11 Fgfbp1 Fhit Fscn1 Galnt16 Galnt7 Gapdh Gask1a Gins2 Gja1 Gli2 Gm10709 Gm13167 Gm15500 Gm21983 Gm6750 Gpc3 Gprasp2 Gpx7 Grb10 Gria3
Grip1 H2az1 H3f3a H3f3b Hdac8 Hic2 Hif3a Hmgb2 Hnrnpa1 Hnrnpc Hnrnpf Igf2bp1 Igf2bp2 Igfbpl1 Iqch Kcne2 Kctd8 Kif3a Klhl23 Klk4 Ldb2 Llph-ps2 Lratd2 Lrp2 Lrrc74b
Lypd6 Lysmd1 Macroh2a2 Maff Mamdc4 Map2k6 Map7d2 Mapk13 Marcks Marcksl1 Mdh1b Med10 Megf6 Mki67 Mlf1 Mns1 Morf4l1 Mrpl14 Mrpl52 Mtbp Mtcl2 Myl6 Mylk3 Nat9 Ncaph
Nedd1 Nefm Neu3 Nit2 Npm1 Npm3 Nrep Nrxn1 Nthl1 Nuak2 Nucleolin Nudt11 Nudt16 P4ha3 Pabpc4l Pafah1b3 Pald1 Pcdhga4 Pcsk6 Phgdh Pkia Pnck Polr3g Pon1 Pp2d1
Ppia Ppic Ppil6 Ppp1r36 Ppp1r3c Ppp2r2b Prkar2b Proser3 Prr5l Psmc3ip Pth1r Pxdn Pygb Rasgef1b Rasgrp1 Rbak Rbis Rcn3 Rgs22 Ribc1 Ribc2 Riiad1 Rimklb Rnf144a Robo2
Rpl11 Rpl13a Rpl4 Rps12l1 Rps13-ps1 Rps23 Rps6-ps4 Rspo2 Saxo2 Saxo4 Sdk2 Sec61b Sem1 Shisa9 Skp2 Slc16a10 Smim22 Spag17 Spag8 Srgap1 St8sia1 Taf1d Tcim Tcp1 Tekt5
Timm13 Tmem132c Tmem132d Tmem26 Top2a Tppp3 Tro Trpm5 Ttc29 Txlnb Ube2u Ugt1a7c Vamp3 Vat1l Vill Wdr93 Wfikkn2 Xrra1 Ywhae Zbtb16 Zcchc9 Zfp273 Zfp65 Zfp966 Zfyve21
